GENES_CORRELATED_WITH_CCND3_DEPENDENCY
Homo sapiens, MSigDB 2026.2.Hs, computational perturbation signatures

Genes correlated with the sensitivity to CRISPR knockdown of gene CCND3. The procedure to generate this gene set is as follows: we began by generating a CRISPR sensitivity vector using the negative relative cell viability readouts from the DepMap CRISPR screen (release 25Q3, Broad Institute) for gene CCND3. We aligned this dependency data with DepMap global mRNA expression data (CCLE mRNA, release 25Q3), retaining only the 1,106 cell lines present in both datasets. The overlapping samples were randomly partitioned into a Training Set (66%) and a Test Set (34%). Using an information-theoretic association metric, we quantified the association between the CRISPR dependency target and the mRNA expression of every gene in the training set. This process ranked genes based on how closely their expression aligned with the specific gene CCND3 CRISPR dependency. Subsequently, we performed a gene set optimization procedure. Using varying numbers of the top-ranked genes we constructed candidate gene signatures. We then computed the association of their ssGSEA-derived enrichment scores against the CRISPR target, and identified the gene set size that maximized the association score in the training data. This procedure defined the final genetic perturbation-based gene set for gene CCND3. Finally, we validated the gene set against the target in the test set to ensure it exceeded a minimum association threshold (0.20).

Members (30):
MEF2C, MILR1, EVI2A, NKG7, CHI3L2, PXK, WIPF1, APBB1IP, TLR1, TLR6, SLC46A3, GMFG, GAB3, TLR10, LPXN, NGLY1, BIN2, ACAP1, ICAM3, CYTH4, LAPTM5, ARRDC2, GYPC, OSM, STK10,
EDEM1, QTGAL, CCND3, ALOX5AP, PPP1R18
